# CPC008 A375 6H-ncgc00238447-01-10.0

Organism: Homo sapiens
Source: Enrichr library LINCS L1000 Chem Pert
Set type: genes differentially expressed after treatment with a drug or compound
Resource: https://clue.io/

Up-regulated or higher (28):
ABCE1 AKR1C1 ALDH9A1 ALDOA BRD3OS CASP1 CAV2 CCDC91 CHUK CLEC1B CNOT3 CNOT8 DDX18 DDX31 DGCR6L DOCK6 DTX2 ERG IER3IP1 IFNW1 IL22RA1 ITGB5 KDM5B MFNG NR4A3
PIP4K2A RAD51B SNHG20

Down-regulated or lower (13):
ABCA3 ABCC5 ARHGEF7 B4GALT3 C8orf44 CBFA2T2 CCDC40 CTNNA1 CYP2A7 ETHE1 GZMK KRT31 NAXD
